Organism: Homo sapiens
Source: Enrichr library RummaGEO DrugPerturbations 2025
Set type: genes differentially expressed after treatment with a drug or compound
Resource: https://rummageo.com/

Up-regulated or higher (580):
ABCB5 ABCC9 ABHD2 ABL1 ACAD11 ACADL ACCS ACSS3 ACTL7B AGO1 AGPAT3 AHNAK AIF1L AJM1 AK8 ALAD ALDH7A1 ALG11 AMOTL1 AMPH ANK1 ANK2 ANKAR ANKRD1 ANO3
ANXA1 ANXA2 ANXA2R ARHGAP40 ARHGEF7 ARMCX1 ARMCX2 ARMCX4 ARPC5L ART3 ASB9 ATP10D ATP6V1B2 ATP6V1G1 ATXN1L ATXN7L3B AVEN BACE1 BBS12 BCHE BCL11B BCL2L2 BDNF BEX5 BICD2
BMF BMP3 BRD2 BRD3OS BTBD10 BTLA C12orf42 C14orf132 C19orf33 C1orf53 C1QTNF9 C2orf68 C5 C9orf78 CACNA2D3 CACNG8 CALHM2 CALHM5 CAMK2B CAP1 CAPN3 CAPN6 CARD16 CARD6 CASP4
CASP7 CAV1 CAVIN1 CBX5 CBX8 CCDC169-SOHLH2 CCDC187 CCDC197 CCDC54 CCDC89 CCN3 CCNL2 CCR7 CD200 CD44 CD59 CDH13 CDH8 CDK2 CDK5RAP2 CDKN2B CDKN2C CDO1 CDPF1 CENATAC
CFH CGREF1 CHRM1 CHRM3 CIRBP CITED2 CLASP1 CLSTN2 CLU CNNM1 CNPY4 COL3A1 COL4A3 COL5A2 COL5A3 CPE CREBZF CRKL CRYBG1 CSRP1 CTNNA3 CTNND1 CTSO CXCL11 CXCR4
CYP26C1 CYP2C9 CYP4X1 DEFB105A DMKN DMRT2 DMRTA1 DNAH6 DNAI4 DNAJB6 DNASE1 DNMBP DOCK1 DOK6 DPEP1 DPYD DPYSL2 DRC11 DSCAM DYRK1A E2F8 EAPP EDIL3 EGR3 ELOA
EMSY ENPP5 EPHB6 ERMAP ERV3-1 ESX1 ESYT3 ETV3 EXOSC2 EYA3 EZH1 FAM111A FAM111B FAM120A FAM133A FAM168A FAM217A FAM246C FAM78B FANCC FANCF FAT4 FBLN2 FBXW8 FCHSD1
FGF23 FKBP15 FLRT2 FMO5 FNBP1 FOLH1 FOXO1 FPGT-TNNI3K FUBP3 FUT9 GABRA2 GABRA3 GABRB1 GALC GALNTL6 GAS1 GCAT GLE1 GLYATL1 GLYATL2 GNAI2 GOLGA1 GOLGA2 GOLGA8N GPIHBP1
GPM6A GPNMB GPR107 GPR173 GPR62 GPX3 GPX7 GSN GTF2E1 GTF2IRD2B GTF3C4 GUCY1A1 GVQW3 H1-0 H1-2 H1-5 H2AC19 H2AC4 H2AC6 H2AJ H2BC11 H2BC12 H2BC15 H2BC17 H2BC18
H2BC21 H2BC26 H2BC5 H3-7 H3C13 H3C7 H4C15 HDAC9 HDGF HELT HIF1AN HLA-DQB2 HNRNPUL2 HOXA7 HPS4 HPSE HTATIP2 HTR2C HYAL4 ICA1 IDUA IER5 IFNE IGF1R IGFBP5
IKZF2 IKZF4 IL19 IL31RA INPP5B ITGA3 KBTBD6 KBTBD7 KCNA4 KCND2 KCNJ2 KCNK2 KCTD21 KDM2A KLF5 KLHL20 KMT2E KRT80 LAD1 LAMA4 LAMB3 LANCL2 LBHD1 LCN10 LGALS3
LGR5 LINGO2 LOX LPL LRRC27 LRRC37A3 LRRC3B LRRC7 LRRN1 LRSAM1 LSR LTK LTO1 LVRN LYPD1 MAGED2 MAGEH1 MAML2 MANEAL MAOA MAP1LC3B2 MAP3K6 MAP4K4 MAP6 MAPKAP1
MATN2 MCF2L2 MED19 MED27 MEGF6 METAP1 METAP2 MEX3B MFSD6 MKRN1 MLKL MMP16 MN1 MOK MOXD1 MPC2 MPP3 MPZL3 MRFAP1L1 MRPS6 MSANTD1 MSANTD3 MT1X MYL9 MYOF
NACC2 NADSYN1 NAP1L2 NAP1L3 NCAM1 NDUFB3 NEB NEFL NEK11 NHLRC3 NIPAL3 NLGN3 NLRP4 NOXA1 NPNT NR2C2 NR3C2 NRG1 NRK NTF3 NTNG2 NUP214 OAS3 OCIAD2 ONECUT3
OPTN OR2T33 OR7G2 ORAI3 OSBPL7 OSMR P3H2 PAEP PAPPA2 PARP14 PATZ1 PAX7 PBLD PBXIP1 PCDH10 PCDH18 PCDH20 PCDHA2 PCDHA3 PCDHB10 PCDHB11 PCDHB12 PCDHB14 PCDHB16 PCDHB2
PCDHB3 PCDHB7 PCDHB8 PCDHGA11 PCDHGA4 PDGFB PDGFD PER3 PGR PHF13 PHF2 PIK3IP1 PLEKHB2 PLEKHG4 PLEKHG4B PLPP6 PLPPR1 PLS3 PLTP PLXDC2 PLXNB3 PM20D1 PNKD PNLDC1 PNMA2
PNMA8A POFUT2 PPFIA1 PPIP5K1 PPP1R10 PPP1R14B PRC1 PRKCSH PRKG2 PRPF3 PRR16 PRRC2B PSMC2 PTCH1 PTCHD1 PTCHD4 PTN PTPRB PTPRK PTPRZ1 PTTG1IP QNG1 QSOX2 RAB5B RAG2
RALB RALGPS1 RASA4 RBM14-RBM4 RBM15 RBM4 RBM4B RBMS2 RBMS3 RCBTB2 RECK REG4 RELN RFPL4AL1 RINL RNASE9 RNASEL RNF144B RNF185 RNF20 RSAD2 RSL24D1 RSPH14 RSRP1 SAMD9L
SCD5 SCN3B SCN9A SDK1 SDR16C5 SDSL SEC14L2 SEC31B SELENOH SERPINH1 SERPINI1 SGPL1 SHROOM4 SIGLEC10 SLC12A6 SLC16A7 SLC24A1 SLC2A10 SLC5A4 SLC9A9 SLIT2 SLITRK5 SMYD4 SNAP91 SOX11
SOX2 SP100 SPANXN1 SPANXN3 SPANXN4 SPARC SPATA17 SPIN2B SPMAP2 SPTLC3 SPTSSB SRPX2 SSPN STAT2 STEEP1 STXBP5L STYXL1 SUGP2 SUMO2 SUMO4 SUN1 SVEP1 SYK SYNE1 SYT12
SYTL5 TBC1D20 TCF15 TCP11L2 TDRD12 TENM3 TFAP2A TGOLN2 THAP10 TICRR TJP2 TK2 TLL1 TMED7-TICAM2 TMEM134 TMEM203 TMEM216 TMEM217 TMEM238 TMEM40 TMEM42 TMSB4X TNMD TNS3 TOX4
TPM1 TPRG1L TRAPPC10 TRIM15 TRIM36 TRIM56 TRMT44 TRPV3 TSC1 TSC22D1 TSC22D3 TSPAN1 TTC9C TUFT1 TXLNB TXNIP TYW1B UBAC1 URGCP-MRPS24 USH2A VGLL3 VIM VPS26C VSIG10 VWA5A
WASF2 WBP1L WDR64 WDR73 WLS WNT9A XYLT1 YBX1 ZBTB3 ZBTB39 ZC3H13 ZCCHC3 ZFP62 ZFR2 ZFYVE1 ZKSCAN4 ZNF304 ZNF311 ZNF417 ZNF436 ZNF445 ZNF462 ZNF502 ZNF524 ZNF586
ZNF608 ZNF713 ZNF780A ZSCAN4 ZXDA

Down-regulated or lower (750):
ANKH, LYRM1, ARC, POFUT1, FKBP4, RFFL, RIMS4, SLCO3A1, RPL19, PTDSS1, CHST11, ADAMTS1, CCT5, NCOA6, GALNT6, DOC2B, AURKA, SEPHS2, TUB, GID4, UTP4, ABHD17C, SIPA1L2, KAZN, SLC43A1,
C8orf33, WNK1, RNF157, LAMA1, GRAMD1B, HOXB5, KLRG1, CHD7, CERK, GPR157, KCNK15, PIGH, ULK2, ALKBH5, ADCYAP1R1, FGFR2, THPO, CERS6, AIMP2, LTBP1, POLA1, KLF15, CPM, TAL1, SH2B3,
DUSP5, HSPA8, BCAP31, SPON1, CYFIP2, MYC, GSTM3, ALDH1A2, GDF7, RPIA, RAB29, FUNDC2, DCAF4, FOXN4, PRPSAP1, GYG2, PARD6G, ALKAL1, TPD52L1, PSMD11, RNF114, SLC7A1, PPP1R3B, SMTNL2, UQCRC2,
KLK8, XPO5, PRKAG1, ARHGAP17, GJB7, RHOB, MYH10, MYADM, PIGL, HSP90AB1, NOL4L, MYO1D, ADNP2, PPM1H, AREG, ADA, HDDC2, TMEM72, HLA-DOA, ATP9A, C1QBP, GJA3, STAT5B, ZNF521, NPW,
CDH4, TCL1B, ACAA2, NPTX2, FOSB, EN2, CITED1, HIP1, ASTN1, BEND4, CSTF1, FOXRED2, LAYN, ETFA, WNT5B, SH3KBP1, DUSP14, MYO10, NKX2-5, SULT1C4, NPIPB12, UBFD1, SOX8, C12orf56, BEND3,
UBE2F, FOXK2, TMEM185B, FABP6, WBP11, SHISA2, ARG2, EN1, MYCL, JPT1, PDPN, CDR2, NPR1, SERPINB6, PCSK1, PET117, RBPMS2, ALDH1B1, GMEB2, SCAF4, BCL6B, ENY2, CXXC5, MFAP3L, CMIP,
ABCF2, TMEM258, GOT2, TMEM132B, MUSK, MYL12B, FSTL4, FHAD1, SPECC1, SARS1, BCL7A, UTP14A, LRP2, PDZRN3, COX7C, SRI, OLIG2, BLMH, ZNF32, JAGN1, GJB2, PRPS1L1, SMOC1, PTPN1, C17orf58,
CEBPD, NDUFA9, ADAM23, ABCB4, SLC8A1, CHGA, YTHDF1, PLPPR3, RPL26, KPNA2, HOXC10, SH3PXD2B, PSME3, FAM89A, MOCOS, AFF3, TAFA5, RHBDL3, GNAS, PPARGC1B, FDFT1, NDUFAB1, SERINC5, STS, ACSS1,
RCL1, LARGE2, INO80C, ZNF143, SNAI1, CD9, FBN1, ASTN2, TMEM37, EMILIN3, SLCO4A1, ZNF488, VTA1, KICS2, PHC1, SH3RF3, TOMM34, SLC17A9, HSD11B2, TAF4, CCNE1, HS3ST3A1, C17orf100, SPRY2, LMTK1,
ATP11A, HAND1, SCARF2, R3HDM2, NT5C1A, S1PR3, MRGBP, PRRT4, TMTC4, WT1, MTSS1, FMNL3, ADAP2, MTMR4, COG7, COX10, LPCAT3, KNOP1, SLC6A3, IRS2, ZNF516, MYOM2, ABCG1, CORO2A, YBEY,
SYBU, PSMB2, NUP98, HAUS7, TULP2, SLC16A2, AFAP1, TTC7B, ROBO1, PLPP3, ARHGAP8, TKTL1, GTF2H2C, KIF20B, NTS, USP54, SCLY, SLC38A1, SLC47A1, GMPR, LPIN2, ENPP2, GYPC, KCNS1, DKC1,
ISOC1, CACNA2D2, BCAS4, LETMD1, RBM47, RPN1, MTHFD1L, BARX2, DHTKD1, ADORA2B, GARS1, CENPVL3, CDK5R1, HGSNAT, NOP14, GFPT2, GATA4, NANOS2, ABCC1, NDRG1, FBLN7, GATA5, PDXDC1, SULF1, IL4R,
SYT6, PNPLA3, ZNF8, CTSH, DFFA, MCM4, PROK2, KIAA1549, TMC7, RBM28, TADA2A, SYNGR3, CREM, VPS25, POU3F1, RASL11A, SFRP1, PTX3, NHSL2, TENM1, EPB41L1, MRPS23, B4GALNT4, CABLES1, FABP5,
DEPP1, GPRC5B, PLLP, CNDP2, SNRPF, SLC22A5, HOOK2, EIF1, B4GALT1, RPN2, ELOC, CTSV, PTRH2, GSR, SEC23B, FOXO3B, DHX33, EIF4B, ERICH1, ZNF469, BCL2L13, MAGEC2, MTARC1, EDARADD, ARHGAP26,
GEMIN6, NPTX1, RNASET2, DYNLRB1, MATK, PROCR, YPEL2, TXNL4A, ZNF236, ZNF16, CTNNA1, STEAP1B, TFAP2C, PSMA5, ADIPOR2, ATP2A2, TMEM98, PADI3, NPIPB13, PUDP, KCNJ8, IGFBP3, DCTPP1, TNNI3, SRXN1,
ADGRG2, MAP3K15, MCCC1, RAB11FIP4, GID8, TMCC3, DYM, COL2A1, NRP2, DUSP8, RPS15A, RNASE7, MFSD2A, NEIL2, CTSB, SLC27A2, FOXE1, SV2C, BARX1, PNMA8B, GOLM1, ITPRIPL1, GORASP2, XBP1, WDR77,
PTP4A3, RUNX3, DHRS3, ARHGAP44, PDHA1, MERTK, KCTD15, ZHX2, OSBPL2, PDPK1, PIGU, CCND2, TFCP2L1, SLC16A11, PLAT, PKMYT1, ZP3, RDH11, PRDX4, OPRL1, HSBP1L1, RPS20, ID2, FOXF1, VSIG2,
JPH1, BORCS5, COLEC12, MYCBP2, MAP7D2, RBM24, MFHAS1, PRKDC, LPAR6, GABARAPL1, VEGFA, MAFB, LAMB1, SOX17, APLN, NFATC2IP, CA2, CUX2, FZD10, MATN3, MCC, LMO1, RFWD3, DOCK9, NCAPH,
SERF1B, PPP2R2C, JCAD, CRYM, EEF2KMT, GALNT10, LINGO1, GPR176, ZNFX1, ARID3B, NKX1-2, SERPINF1, NSUN4, PAMR1, RIOX1, TNFRSF19, ZNF423, TANC2, FAM167A, KLF9, ATP1B2, GGA2, MUC13, EBF2, HM13,
ACOT9, NR4A3, VTI1B, TESK2, HPCAL4, ALAS2, SPOCK1, MAPT, NMU, FOXL2NB, PCK1, SIX2, RASGEF1A, HMX3, SHISAL1, PHKA2, SLC38A3, EIF4A1, PTPRN, TRIM25, TSPAN18, MDN1, QPRT, ID1, SPSB4,
RIPPLY3, CXCL3, DNMT3B, DLX4, RPL23, ERVMER34-1, CDHR1, YBX3, COL6A2, LYRM4, HS3ST3B1, SALL1, CNTFR, C1QL4, SLC10A4, SUPT4H1, EIF2B3, CENPW, CXCL12, TRERF1, WWC1, ZIC2, PIGZ, GTF3C1, KPNB1,
DYRK4, LCNL1, CRTAP, RPL17-C18orf32, SLCO5A1, PGBD5, RORA, RNF213, LHX4, HSPA12A, TMEM243, PAQR9, PRAME, SLC6A8, GAS7, TIMM23, TCFL5, FUCA2, DLX2, MRPL58, MMP15, TXNDC15, PTGDS, PITPNC1, RSAD1,
PLCG2, ARFGEF3, RARB, BMP2, CA12, HOXA1, YARS2, EMP2, BMP7, CTSC, KAT7, DLL3, TPD52L2, MEIOC, SHANK2, RASIP1, SMC1A, ZIC3, PEDS1, P2RX1, KCNG1, RPL7, ELL3, SLC29A1, CHCHD7,
ILKAP, ZCCHC12, TBC1D1, GNAL, AMBN, SNX11, ARFGEF2, LARS2, INSM1, FAM110B, LRIG3, HVCN1, MAML3, SMAGP, TULP3, RFX5, INHBA, ARHGEF10, GDF10, GPC4, TRIB1, LAMP1, NDRG3, ATP6V1E2, PDSS1,
PKNOX2, DEPTOR, NECAB2, CKAP4, NAT8, TPST1, ARL17B, TBC1D30, ST3GAL1, CACNB2, TYMS, CABYR, B4GALT5, TRIL, ELF3, EPN2, HOXB9, PDE9A, PLD6, ANAPC5, SDK2, STC2, SLC39A14, SEMA6A, RBP4,
ABHD12, NR4A1, PDIA4, SLC35G2, ASIC1, DRAM1, RDH10, SLC14A2, HAUS1, USH1C, EFR3B, DUSP12, TMEM185A, CYB5A, WIPF1, TAF9, DUSP3, ATP5MC1, NEDD9, USP2, MPDU1, ALDH18A1, C11orf96, GPRC5A, GUCY1B1,
MED12L, MRAS, PHKA1, RFLNB, NELFCD, METTL23, ZNF275, SPATA16, PRR13, FAM234B, GALP, ALDH1L2, ACACA, POLR1D, ANTXRL, LONRF3, HHIP, PODXL, CCDC3, AIFM1, CERS1, PSMC4, EMG1, TOMM5, NKD1,
CA8, PARP1, CTNNBL1, TRIM65, IGFBPL1, TSPAN7, PPIAP40, OSER1, GNAZ, MAPK4, TSPAN11, RFTN1, MOGAT3, WASF3, ATP5F1A, CYP26A1, SMIM26, DUSP9, HOXA4, APOO, EFTUD2, APCDD1, GDNF, CPNE7, CHRNB4,
TLX1, DLX3, MYO5B, PCID2, L3HYPDH, AATF, NPIPB5, TNFAIP2, UBE2C, RBM38, GPC3, SPATA13, ASXL3, ZNF532, TNFRSF10B, CEBPB, RTF2, FAM171A1, MTMR1, LCMT1, ATIC, EMILIN2, CSRP2, POU6F1, UBAC2,
UBE2Q1, ZNF578, ZFP64, HEBP1, ASPNAT, RGS19, GJA5, CUTC, PARP12, SREBF1, ZDHHC9, EXT1, SLC11A2, THEMIS2, FOS, RASL10B, ITPR1, THEM6, CD40, NR4A2, UQCRFS1, MCF2L, CEMP1, RAI1, PMEPA1

Gene list: GSE245270 2 V 5 ISOPROTERENOL HUMAN
Study: GSE245270
